Organism: Mus musculus
Source: Enrichr library Gene Perturbations from GEO
Set type: genes differentially expressed after knockdown, knockout, mutation or overexpression of the named gene
Resource: http://www.ncbi.nlm.nih.gov/geo/

Up-regulated or higher (278):
H3f5, Rps18-ps6, Cxxc5, Rpl14, Aldh1a1, Asah1, Rnf208, Atp1b3, Comt, Hsp90ab1, Clu, C1qb, Ctsb, Dhrs1, Syt4, Rnf7, Lxn, Actr3, Rab6a, Atp1a1, Rpl4, Ctsd, Eif1b, Gnai2, Calr,
Snx3, C1qa, Lgals1, Selenop, Calm1, Cnbp, Serpina3n, Bnip3l, Pla2g7, Tmsb4x, Spp1, Atp5mk, Ldhb, Map1lc3a, Qdpr, Trf, Trappc6b, Rpl19, Bag1, S100a6, Rbp1, Rpl17-ps10, Ccdc3, Arhgdia, Cst3,
Mtch1, Serpine2, Eid2, Elovl5, Camk2n2, Fundc1, Tmcc2, Uchl1, Ywhab, LOC100503721, Vti1b, Ccni, Sparc, Rpl35a, Rps25, Drap1, Agt, Ctss, Rcn2, Tyrobp, Lamp1, Dnajb9, Phyh, Hopx, Kdelr1,
Rnd2, Prnp, Hpf1, Lyz2, Camk2n1, Rpl3, Ptgds, LOC100044627, Phyhip, Rps8, Gja1, Ndfip1, Tspan3, Actb, Rps23, Cadm4, Morf4l1, Ctbp1, Pfn2, Mpeg1, Rps27a, Nefh, Rnaset2b, Psmc5, Abhd4, Gm12191,
Rpl22l1, B2m, Cd81, Rtn3, Rps7, Lyz1, Lgals3, Tmbim1, Rpl23, Guk1, Tpt1, Rps6-ps4, Rpl31-ps12, Dctn3, Eef1a1, Psmd14, Cops9, Gpx4, Tle5, Apoe, Slc22a17, Aqp4, Map7d1, Rpl7a, Eif4a2,
Lgals3bp, Atp6v1a, Trim32, Lamp2, Cyba, Rpl13a, Npc2, Mt1, Tprkb, Fabp5, Gm4076, Gjb6, Rpl39-ps1, Ywhae, Ssr3, Grn, Rps27rt, Padi2, Eef1b2, Fgf1, Polr2m, Igsf8, Rpl28, Rpl23a, Rps24,
Pdxp, Fth1, Acyp2, Arln, Morf4l1-ps1, Rps21, Pabpc1, Ank, Eif3e, Gpx3, Gstp1, Rps27l, Itgb2, S100b, Anp32a, Nrsn1, Rpl31-ps17, Apod, Fxyd1, Fbxl16, Podxl2, Rac1, Fau, Snrnp27, Gm13363,
Bcas1, Csf1r, Wbp2, Plekhb1, Gm10269, Fbxo2, Cnih1, Golga7, LOC630855, Ifitm3, Rps11, Hexb, Med18, Gng11, Ubl3, Sncb, C4b, Pmp22, H3f3a, Tmsb10, Rpl41, Pnma8b, C3, Tubb4a, Mt2,
Map1a, Smdt1, Gng10, Capn2, Rps12, Reep5, Ctsz, Ptms, S100a1, Tmem176b, Ca2, Rhob, Aplp1, Ttyh1, Rpl22, Rps10, Ppia, Tmbim6, Wdr82, Mt3, Syn1, Cited2, C1qc, Tpm4, Jund,
Npm1, Fcer1g, Spock2, Pdlim2, Ftl1, Gm10268, Prdx6, Pdia3, Pld3, GM3601, Rpl12, Rnase4, Cd68, Slc17a7, Basp1, Atp1b2, Rnf11, Gabarap, Mobp, Rps3a1, Itm2c, Rida, Hexa, Nnat, GM19558,
Rpl6, Rpl35, Gstm5, Timp2, Gnb2, Anp32b, Pgrmc1, Paip2, Eid1, Rpl5, Rpl17, Tceal9, Ptma, Rpl11, Gng5, Gfap, Nefl, Rab5c, Atp5pf, Vim, Cd9, Anxa5, Sumo2, Smarcc2, Rpl34,
Rpl32, Grk2

Down-regulated or lower (322):
Nsg1, Arhgef33, Vsnl1, Fam107b, Pclo, Prrc2b, Laptm4b, Dennd5a, Ackr1, Hbb-b1, Idh3g, Cope, Rtn1, Hpcal1, Chchd10, Gabra1, Slc20a1, Cplx1, Stmn3, Unc80, Eno1b, GM19420, Ank1, Slc1a6, Atp2b2,
Dnajb1, Ppp1ca, Gria1, Mdh1, Pcp4, Ca7, Supt4b, Reln, Gng13, Scg5, Gabra6, Kcnk1, Dgkz, Cck, A830039N20Rik, Erg28, Hsp90aa1, 9630010G10Rik, Ampd2, Psenen, Mapk10, Macroh2a1, Bcap31, Spop, Timm17a,
Sptbn2, Slc3a2, Mdh2, Sbk1, Gm12508, Meg3, Kctd12, Abhd16a, Clstn3, Lynx1, Atp6ap1, Sez6l2, Bsg, Ndufs1, Dennd11, Nfix, Prpf8, Frrs1l, Tuba1a, Vps28, Ywhah, Tpi1, Actg1, Ptprr, Cpe,
Myh10, Gdi1, Sipa1l3, Higd2a, Trpc3, Nme1, Gm4354, Chchd2, 2810037O22Rik, Snrpd2, Atp5mc3, Syt7, Nptn, Etv1, Ndufa12, Cox6b1, Atp5po, LOC100503055, Rbfox3, Dbp, Stk17b, Prmt1, Slitrk1, Chn2, Wscd2,
Klhdc3, Kcnj10, Plpp3, Myl6, Tuba4a, Ndufa2, Cplx2, Ndufa8, Cacna1g, Sdhb, Abhd3, Pdhb, Dusp5, Sybu, Itgb1bp1, Ndufs3, Htra1, Calm2, Sparcl1, Caln1, Snrpn, Got1, Elmod1, Igip, Gpi1,
Prdx5, Akap11, Rabac1, Exph5, Gstm1, Antkmt, Rtl8c, Pgbd5, Prkcg, Rmdn3, 9630041G16Rik, Icmt, Gapdh, Atp2a3, Atp5f1a, Slc25a3, Gabbr1, Rsrp1, Septin4, Slc25a4, Shisa6, Zic1, Cct5, Dner, Rps14,
Prmt8, Eif3f, Mup7, Sptan1, Grid2, Rbbp7, Gad1, Trappc3, Llgl1, Gm10221, Elob, Atp6v0c, Arfgef3, Ndrg3, AY036118, Atp5mc1, Sgpp2, Uqcrc2, Ppargc1b, Atp2a2, Tecr, Atp5mj, Hsd11b1, Cdk16, Shank2,
Atp5pd, Plekhb2, Hnrnpab, Fam107a, Mapre2, Mfge8, Alkbh7, Ubc, Extl2, Ndufa3, 9530056K15Rik, Cpne9, Srsf5, Calb1, Rnf187, Lin7a, Psmc4, Ptch1, Pfkm, Dmxl2, Ndufa9, Itpr1, Slc1a3, Pcbp4, Rplp0,
Zdhhc14, Pkp4, Ndufv3, Sv2a, Timp4, Hint1, AW046287, Kcng4, Clstn2, Ccndbp1, Ppp1r17, Ndufa13, Cox7a2, Plp1, Diras2, Psmb3, Chgb, Pcp2, Slc2a1, Pvalb, Gdf10, Atp6ap2, Sucla2, Xbp1, Mrps34,
Itih3, Prepl, Rnf26, Ndufb11, Adcy1, Gm11702, Manf, Emc10, Hba-a1, Uqcrh, Gm10709, Scd2, Calb2, Grm4, Glul, Sh3gl2, Rbfox1, Zmat3, Serinc1, Dagla, Ank3, Hcfc1r1, Selenom, Iqsec3, Inpp5a,
Ndufs8, Rgs8, Dgkh, Gps1, Gabrb2, Rpn1, Snx17, Cox5b, BC094435, Slc4a10, Grm1, Syt1, Psmc3, Igfbp5, Daam1, Cep76, Cdipt, Coa3, Doc2b, Nptx1, Atp6v1g2, Gm20081, Gm5805, Cox6a1, Enpp2,
Ndufs7, Rap1gap2, Ppp2r1a, Scg3, Eps8l2, Tmem59l, Acot7, Snap25, Fat1, Epas1, Cops6, Psmb6, Sorl1, Ncdn, Atp5f1d, Pomp, Psmb5, Park7, Coro2b, Id2, Gng3, Hapln4, Mgst3, Uqcrc1, Slc12a5,
Washc2, Psap, St8sia5, Cyc1, Dusp1, Hspa5, Hspa8, Ndufb6, Tsc22d3, Cox5a, Tuba8, Sgk1, Taldo1, Ctnnb1, Atp6v1f, Fkbp1a, Emg1, Oaz1-ps, Tmem25, Aldoc, Garnl3, Dynlrb1

Gene set: Psap hypomorphic prosaposin deficiency mouse GSE8307 sample 2500
Study: GSE8307
